Organism: Homo sapiens
Source: Harmonizome dataset Tahoe Therapeutics Tahoe 100M Perturbation Atlas
Set type: drug perturbation
Association: gene-drug perturbation associations by differential expression of gene following drug perturbation
Measurement: gene expression by RNA-seq

Increased expression (100):
HSP90AA1, CTNNA2, NEBL, CTNNA3, IMMP2L, HSP90AB1, HNRNPA2B1, UBR5, GBE1, CENPF, AGAP1, FMNL2, DENND1A, TENM3, WLS, PRKDC, CENPE, HSPD1, ZNF638, GNPDA1, DNAJC5, EIF4G3, SMYD3, HMGA1, ARHGAP32,
HNRNPU, TTC28, HELLS, TRIO, RRM2, CKAP5, SRSF1, ARID2, HNRNPR, ASPM, HELZ, CDH18, RCOR1, SMG1, TXNRD1, BRWD1, MKI67, ZNF609, TAF15, PTPRG, PITPNC1, SFPQ, SIK3, NCOR1, KTN1,
SMARCC1, RFX7, RERE, AUTS2, SUPT3H, HUWE1, MACF1, SPATS2, CUX1, TBCD, RAB11FIP3, RCC1, UBE3C, ANP32E, HP1BP3, DEK, TBC1D5, ASPH, RPS21, GYS1, PPP6R3, VPS13A, NFIA, HNRNPC, LRPPRC,
CNOT1, PIAS2, RNASE12, PFKFB4, CABIN1, ANKRD1, APLP2, ENO1, GSK3B, KDM4B, KDM2A, HNRNPM, PSPC1, GSE1, ASAP1, ASXL2, PTK2, NASP, WDPCP, SNX5, PCM1, EHMT1, ZNF407, ZZZ3, EEF1A1

Decreased expression (100):
- SEMA3D (semaphorin 3D)
- GAPDH (glyceraldehyde-3-phosphate dehydrogenase)
- CADM2 (cell adhesion molecule 2)
- TOX (thymocyte selection associated high mobility group box)
- ADGRG6 (adhesion G protein-coupled receptor G6)
- STAT1 (signal transducer and activator of transcription 1)
- RAD51B (RAD51 paralog B)
- RPS8 (ribosomal protein S8)
- RPLP1 (ribosomal protein lateral stalk subunit P1)
- EGR1 (early growth response 1)
- TPT1 (tumor protein, translationally-controlled 1)
- HSPA5 (heat shock protein family A (Hsp70) member 5)
- JMJD1C (jumonji domain containing 1C)
- EIF1 (eukaryotic translation initiation factor 1)
- CELF2 (CUGBP Elav-like family member 2)
- NR2F1 (nuclear receptor subfamily 2 group F member 1)
- B2M (beta-2-microglobulin)
- SLF1 (SMC5/6 complex localization factor 1)
- MCTP1 (multiple C2 and transmembrane domain containing 1)
- RPL31 (ribosomal protein L31)
- MAP3K14 (mitogen-activated protein kinase kinase kinase 14)
- GRID2 (glutamate ionotropic receptor delta type subunit 2)
- ERO1A (endoplasmic reticulum oxidoreductase 1 alpha)
- ARB2A (ARB2 cotranscriptional regulator A)
- RPL37A (ribosomal protein L37a)
- RPS13 (ribosomal protein S13)
- RPL35A (ribosomal protein L35a)
- WDR45B (WD repeat domain 45B)
- RPL13A (ribosomal protein L13a)
- RPS23 (ribosomal protein S23)
- ZNF33A (zinc finger protein 33A)
- PTMA (prothymosin alpha)
- RPL36 (ribosomal protein L36)
- RPL26 (ribosomal protein L26)
- SHROOM3 (shroom family member 3)
- HSP90B1 (heat shock protein 90 beta family member 1)
- FTL (ferritin light chain)
- RHEB (Ras homolog, mTORC1 binding)
- RPS5 (ribosomal protein S5)
- STAT3 (signal transducer and activator of transcription 3)
- LOC112694756 (uncharaterized LOC112694756)
- RPL27A (ribosomal protein L27a)
- ALDH7A1 (aldehyde dehydrogenase 7 family member A1)
- RAP1B (RAP1B, member of RAS oncogene family)
- RPS25 (ribosomal protein S25)
- RPS27 (ribosomal protein S27)
- RPS6 (ribosomal protein S6)
- NR5A2 (nuclear receptor subfamily 5 group A member 2)
- RACK1 (receptor for activated C kinase 1)
- RPL34 (ribosomal protein L34)
- RPS16 (ribosomal protein S16)
- H1-0 (H1.0 linker histone)
- DLGAP1 (DLG associated protein 1)
- PDE4D (phosphodiesterase 4D)
- RPL38 (ribosomal protein L38)
- ZNF544 (zinc finger protein 544)
- CAVIN1 (caveolae associated protein 1)
- RPS19 (ribosomal protein S19)
- COL5A2 (collagen type V alpha 2 chain)
- NFE2L2 (NFE2 like bZIP transcription factor 2)
- TMEM41B (transmembrane protein 41B)
- SOX5 (SRY-box transcription factor 5)
- RPL37 (ribosomal protein L37)
- CASK (calcium/calmodulin dependent serine protein kinase)
- MYL12A (myosin light chain 12A)
- ACTG1 (actin gamma 1)
- PDIA3 (protein disulfide isomerase family A member 3)
- VDAC1 (voltage dependent anion channel 1)
- VMP1 (vacuole membrane protein 1)
- TAF1D (TATA-box binding protein associated factor, RNA polymerase I subunit D)
- UBE2E2 (ubiquitin conjugating enzyme E2 E2)
- MAP3K2 (mitogen-activated protein kinase kinase kinase 2)
- TJP1 (tight junction protein 1)
- GOLGA4 (golgin A4)
- HHIP (hedgehog interacting protein)
- EIF5B (eukaryotic translation initiation factor 5B)
- RPS14 (ribosomal protein S14)
- LATS2 (large tumor suppressor kinase 2)
- PNRC1 (proline rich nuclear receptor coactivator 1)
- RPL8 (ribosomal protein L8)
- EXT1 (exostosin glycosyltransferase 1)
- BMPR2 (bone morphogenetic protein receptor type 2)
- DNAJC1 (DnaJ heat shock protein family (Hsp40) member C1)
- MIMS1 (mitochondrial inner membrane structural 1)
- POLR2A (RNA polymerase II subunit A)
- RPL4 (ribosomal protein L4)
- PPP2R5E (protein phosphatase 2 regulatory subunit B'epsilon)
- RPS27A (ribosomal protein S27a)
- SCD (stearoyl-CoA desaturase)
- ATXN10 (ataxin 10)
- FOXO3 (forkhead box O3)
- RPL15 (ribosomal protein L15)
- RLF (RLF zinc finger)
- B4GALT5 (beta-1,4-galactosyltransferase 5)
- PARP14 (poly(ADP-ribose) polymerase family member 14)
- CALR (calreticulin)
- AHI1 (Abelson helper integration site 1)
- RPS29 (ribosomal protein S29)
- ID2 (inhibitor of DNA binding 2)
- MAP1B (microtubule associated protein 1B)

Gene set: Retinoic acid_C-33 A
Retinoic acid perturbation in C-33 A cell line (Tahoe Therapeutics)
